Organism: Homo sapiens
Source: Harmonizome dataset LINCS L1000 CMAP Signatures of Differentially Expressed Genes for Small Molecules
Set type: small molecule perturbation
Association: gene-small molecule associations by differential expression of gene following small molecule perturbation
Measurement: gene expression by L1000 assay

Increased expression (116):
1060P11.3 ABCA1 AHNAK AHNAK2 ANXA4 ARMCX2 ATP2B4 BCL2A1 BCL6 BTG2 C14orf132 CD52 CD59 CDH13 CDH19 CDIPT CDKN1A CEACAM5 CEACAM6 CEMIP2 CES2 CHD9 COBL COPA CSPG4
CSRP1 DAG1 DES DIXDC1 DUSP4 DYNLT3 EDEM3 EIF2AK3 ERBB3 FAM114A1 FAXDC2 FIS1 FRY FXYD3 FZD7 GBP2 GLRX GSN H2AC6 H2BC12 H2BC5 HAPLN1 HBP1 HERPUD1 HMGCR
IDS IGFBP3 IL1B IL1RN IRF9 ITM2B JUN JUND KLF4 LGR4 LRP10 MAF MAGED2 MEST MGLL MIA MINDY1 MMP1 MMP3 MTSS1 MVP MXI1 NT5E NUPR1 ORAI3
P4HA2 PBXIP1 POLD4 POSTN PRAF2 PRKCD PRUNE2 PSD3 RABAC1 RHOA RHOB RHOC RNF128 RTN2 S100A4 SCGB2A2 SEL1L3 SLC1A1 SLC1A4 SLC24A3 SLC2A10 SMPDL3A SOX11 STX4 TCN1
TIMP3 TM7SF2 TMBIM1 TMCC1 TNC TSC22D1 TSC22D3 TSPAN31 TUBA1A TUBB2A VCAN WASHC4 WIPF2 WIPI1 YIPF3 YPEL5

Decreased expression (180):
AK4, ANP32E, ATAD2, AURKA, AURKB, BIRC5, BRCA1, BUB1, C7, CCL19, CCNA2, CD24, CD69, CDC25A, CDC45, CDC6, CDC7, CDCA3, CDCA8, CDK1, CDKN3, CDT1, CENPA, CENPE, CENPF,
CENPI, CENPN, CENPU, CEP55, CHEK2, CSE1L, CTNNAL1, CXCL13, DBF4, DCK, DEPDC1, DHFR, DHRS2, DKK1, DLGAP5, DSCC1, DTL, EFEMP1, EGFR, ESPL1, EXO1, FABP5, FAM111A, FANCI, FBXO5,
FEN1, FKBP5, FOXM1, FSTL1, GGCT, GINS1, GINS2, GJA1, GTSE1, H2AX, H2AZ1, H4C3, HADH, HAT1, HELLS, HJURP, HLTF, HMGB1, HMGB2, HMMR, HSPA14, HSPD1, HSPE1, IGFBP7, ITGAE,
KIF11, KIF14, KIF15, KIF18B, KIF20A, KIF23, KIF2C, KIF4A, KRT5, LAMP5, LAPTM4B, LBR, LIG1, LMNB1, LSM6, MAD2L1, MCM10, MCM2, MCM4, MCM5, MCM6, MCM7, MIS18A, MKI67, MYBL2,
NAMPT, NCAPD2, NCAPD3, NCAPG, NCAPG2, NDC1, NDC80, NEIL3, NEK2, NUP155, NUP210, NUSAP1, NXN, NXT1, ODC1, OIP5, PAICS, PBK, PCCB, PCLAF, PCNA, PDLIM1, PLK1, PLK4, POLA1,
POLE2, PRC1, PRIM1, PRKAR2B, PRKCH, PSMA3, PSMA4, PSRC1, PTGDS, PTTG1, RAD51, RAD51AP1, RFC3, RFC4, RRM2, RUVBL1, S100A8, SEPHS1, SFPQ, SIVA1, SKP2, SLC19A1, SMC2, SMC4, SNRPE,
SNRPF, SPC25, SPDL1, SRSF7, STMN1, SUV39H1, SYNCRIP, TACC3, TDP1, TFAM, TIPIN, TK1, TMEM97, TMPO, TOP2A, TPM1, TPX2, TRIP13, TSPAN6, TTK, TYMS, UBE2C, UBE2S, UCK2, USP1,
VRK1, WT1, WWC1, ZNF22, ZWINT

Gene set: BRD-U88459701_atorvastatin_A375_24.0_h_10.0_um
